Organism: Homo sapiens
Source: BioGRID ORCS
Library: Avana (CRISPRn, knockout, Cas9)
Format: Pool, negative selection
Genes scored: 17670
Analysis: CERES
Hit criterion: Score.2 (FDR) < 0.05
Study: Meyers RM (2017), PMID 29083409

Hits (2175):
RAN, MAK16, SNRPD1, SNRNP200, AIRIM, PSMA3, PSMD7, GINS2, PSMD14, PSMA1, PSMB3, SARS1, SS18L2, WEE1, CHEK1, PAFAH1B1, NCAPG, EIF2S1, PSMA6, PSMB5, UTP15, TARS1, FARSB, YRDC, TUBB,
POLR2I, PHF5A, YARS1, DYNLRB1, PSMA2, SNRPF, SMU1, RPS20, POLR3A, UTP4, ETF1, CDC16, MASTL, POLR2E, RBM22, VCP, POLR2L, CDC123, RPL12, ATP6V1B2, TOP2A, WDR43, DBR1, TXNL4A, DONSON,
NIP7, COPA, ATP6V0C, PPWD1, MYC, CHAF1B, DTYMK, RNGTT, RPL18, RPL23, KIF11, TRMT112, SF3A1, TRNT1, CDK7, RFC2, XAB2, RPL37, POLR1C, BUB3, KARS1, ATP6V1F, VPS25, CCT3, POLD3,
CLNS1A, ALG11, RACK1, NEDD1, XPO1, PSMA5, RUVBL1, EEF2, RPS16, CDK1, RRM1, ANKLE2, RRM2, PSMB6, PRC1, EIF3A, SRSF2, RSL24D1, DDX10, MCM5, DDX55, POLR3B, NOP2, LSM2, SNU13,
GINS1, RPA1, DDX56, BUD31, INTS9, RPL4, PPP2R1A, KPNB1, POLR2A, ESPL1, PRPF19, ZPR1, SF3A2, MTBP, EXOSC8, SAE1, RPS6, POLR1A, PCNA, WDR18, CDCA8, DPAGT1, GAPDH, ECT2, CIAO1,
PWP2, LYRM4, CDK4, COPB2, SBDS, GUK1, ISCU, TRRAP, CDC45, DDX49, SF3B4, PUF60, SNRPB, AURKB, RPL14, POLR2B, RFC3, RPS11, SF3B3, ELOB, ZMAT2, RUVBL2, PRELID1, DTL, POP5,
WDR82, POLR3H, RPL19, NOL10, ANAPC11, MRTO4, PDRG1, LUC7L3, SOD1, RPP21, LRR1, POLR2J, DHX37, CPSF1, NUDT21, HNRNPK, SRP14, TIMELESS, MTREX, NEDD8, RPL18A, RCC1, NARS1, TIMM10, CENPW,
PLK1, PRMT1, SF3B5, RPS29, ALDOA, NCAPD3, FAU, DDB1, CDC23, PSMA7, POLE, DUT, TBC1D3C, UBL5, SNRPD2, RPL10A, PRIM1, NOC3L, MMS22L, SMC2, AARS1, THAP1, CENPN, POLE2, SPC24,
UBTF, INTS11, DDX54, RPL11, NCBP2, RPL27, POLR3K, NELFB, DNAJC17, CCT2, GGPS1, WDR55, NAA50, COPS5, CPSF4, PELP1, MTOR, ATP2A2, METTL16, PRPF8, ELP3, PRPF31, NOP58, TONSL, PSMB4,
BIRC5, SSU72, SDE2, PPP4C, PSMA4, SF1, LSM8, GPN1, U2AF1, MED8, TBCB, RPL7, RPL9, DNAJC9, CDIPT, BRIX1, NOP56, FCF1, POLR1B, SNW1, HSPA9, MCM7, MCM2, TRIAP1, ANAPC2,
PSMD4, XRCC6, URB1, EIF3I, RPS13, PLK4, BUD23, RPS9, PSMC3, SUPT6H, ECD, FBL, COPS6, OSGEP, TUBGCP2, TPI1, CCT4, PRMT5, TXN, MIS18A, SNAPC1, HNRNPH1, CARS1, SRP54, YJU2,
ACTL6A, RPA3, DHX8, RSL1D1, CDC7, POLR2D, MED11, PRPF38A, NUF2, RACGAP1, TUT1, SPOUT1, PKM, IARS1, RPS17, GTF2A2, SFPQ, KIF18A, ELP6, SF3B1, SNAPC5, WDR12, RPS15A, TSR1, MMS19,
CWC22, NHLRC2, SEPHS2, RABGGTA, SNRPA1, PSMD3, PDCD11, PSMG4, METTL14, RPL5, CHMP2A, DPH3, MED4, LONP1, POLD1, CSE1L, IMP4, ELP5, CDC27, NIFK, GINS4, TOP3A, RAD51, HARS1, RRP12,
PAK1IP1, ZBTB11, SRBD1, TCP1, COPB1, EMC3, SRSF11, RPL8, ABCE1, MAD2L1, CIAO2B, TRAPPC3, INTS3, PPP1R12A, CTCF, SEC61A1, CHD4, NUP93, SNRPG, RPS19, NAE1, MVK, ATP6V1G1, NSF, SRSF3,
ARL2, CDAN1, VARS1, MARS1, BRF2, MED30, DHDDS, SYS1, NCAPH2, NFS1, ENO1, RFC5, TMA16, PGD, ANAPC4, SSRP1, SNRPE, KRR1, CENPK, NAA15, COPS3, CRCP, RABGGTB, USP36, DHX15,
SNRNP25, PSMD13, COPZ1, POLR3F, ERH, WDR77, RAD9A, MCM4, SEC13, GTPBP4, BUB1B, RPF2, PSMB2, PSMB7, KIF23, CDC5L, SYMPK, RPL32, TINF2, IARS2, GSPT1, TAF6, ELP1, DARS1, TTC27,
SLU7, DYNC1H1, CLP1, MAD2L2, EXOSC5, PDCD2, EFTUD2, EIF3G, BYSL, ATP6V1A, UBE2N, EIF3B, RPP40, AFG2B, CCNA2, RPL31, RPLP2, CIAO3, EIF1AD, FDXR, DCTN5, PFDN2, GEMIN5, CNOT3, PPAN,
DYNC1I2, SEPSECS, RAE1, QARS1, NSA2, RPS24, EIF5, MDN1, RPS25, WDR74, GPN2, SAP30BP, SEH1L, TBL3, DDX47, PPP2CA, VHL, RPLP0, ELL, USP5, GTF2B, METTL1, XRN2, SMC4, DDX41,
UBA2, POLR2C, UTP20, RPL3, SRP72, RANGAP1, EIF3CL, NOL9, CPSF3, RPL17, U2AF2, PES1, CDK9, GARS1, ATP6V0B, COPS4, FEN1, TAF1C, RPS27A, PSMC6, ACTR6, RBM19, PKMYT1, HYOU1, RPL24,
WDR75, DCTN6, CHMP4B, RAD21, ORC6, NVL, CKAP5, TICRR, PELO, PHB2, NAPA, SNRPC, PCF11, RBBP5, WBP11, NMD3, SNRNP35, TNPO3, SNRNP70, TRAPPC1, HINFP, YARS2, NUTF2, RPL35, HNRNPL,
ARIH1, ELP2, URM1, WDR3, CHMP6, WARS1, TOMM22, RTCB, SBNO1, CSNK2B, EP400, ISY1, SRSF7, WDR7, EIF2B3, TRAPPC11, IMP3, PCID2, POLR2G, PMPCB, HSPD1, CFAP298, UBR4, RPL27A, NCBP1,
SMC3, PCBP2, PAM16, NUP85, RPS14, COPE, EIF4E, HEATR1, RPA2, CHERP, PHB1, HSPE1, LSM7, RPS28, PRPF38B, UTP3, SAP18, NCAPG2, ZNF830, MARS2, EXOSC4, NOC4L, TBC1D3H, RNPC3, NACA,
SNAPC2, TUBA1C, PSMD11, WDHD1, SPRTN, MCM6, UBE2I, SPC25, MRPL21, URI1, EIF4A3, GRWD1, PSMC5, DHX33, CDC42, NOL6, MIS18BP1, NUP43, RPS18, PGAM1, RPL38, CDC37, RMP64, CCT8, TBCD,
CDC20, GPN3, RPAIN, HAUS5, CTPS1, PRPF6, EXOSC6, ANAPC1, CCND1, TBCA, PRELID3B, MOCS3, AURKA, CINP, INCENP, NSMCE1, GEMIN6, UBIAD1, SASS6, AK6, NOP9, RRS1, PSMC2, NUP62, NUS1,
TTI2, UFM1, RPS3, GTF3A, IPO7, DHPS, ARMC7, WDR24, VPS28, MPHOSPH10, HNRNPM, ALG2, PPP6C, NOL12, RBM25, SNAPC3, SON, GTF2H4, SMG1, RBBP4, CHCHD4, EIF2B2, NUP160, UBA3, HMGCS1,
NRDE2, WDR5, NAT10, CHAF1A, CTU2, GNB1L, AQR, MRE11, MED17, RPS8, PPA1, TARDBP, SEM1, POP7, SUPT5H, HNRNPC, TTK, EPRS1, SART3, SCAP, TANGO6, EIF3E, PSMD6, BRD4, RFT1,
GINS3, RPAP1, CYCS, RBM14, OIP5, GTF2E1, PFN1, RPS3A, DIS3, EXOSC10, PRKRA, SHQ1, RNMT, ALG1, RRP1, RAD51D, DCTN2, DDX42, TAMM41, NUP133, ERCC2, CNIH4, GNL2, MRPL57, CPSF2,
NOP10, RPP14, INTS4, EXOSC2, EIF2B1, THOC7, CSTF1, SKA3, AFG3L2, ZCRB1, IPO11, CDC6, DAD1, RPP25L, METAP1, NOP16, SUPV3L1, GMPPB, SACM1L, TELO2, ARCN1, LAMTOR3, NDOR1, PYROXD1, U2SURP,
ILF3, RTF2, ZNHIT2, WDR70, GTF3C6, AFG2A, PIK3C3, TTI1, UFD1, PFDN6, HAUS1, KTI12, RPS12, NPLOC4, SARS2, PABPC1, CCT5, ROMO1, LSM6, SRFBP1, CAPZB, MRPL33, SNRPD3, NUP205, RAD17,
NOB1, MRPL43, CEBPZ, AHCTF1, HSPA5, TOE1, RPS5, SRSF1, NDC80, PCBP1, TOPBP1, USPL1, ACSL3, FNTB, POLR1H, FOXD4, TFRC, ZBTB35, NLE1, EEF1G, ZMAT5, BMS1, CUL2, PSMD2, XRCC3,
IK, RPL15, CMTR1, ACTR10, ORC5, EIF2B5, TOMM40, SRP68, NAPG, BORA, CCNB1, SF3B2, TTC4, SUPT16H, EIF3M, KRI1, CRNKL1, HDAC3, UPF2, EEF1A1, ANAPC15, POLR2K, ZC3H8, MNAT1, RPL7A,
NXF1, RBM39, RPL13, EIF3H, XRCC2, RRN3, PGS1, RPL28, NUBP1, ZNHIT3, IPO9, MED6, PAXBP1, EFL1, RPP30, MED9, GRPEL1, PSMC4, RBBP6, LSM3, DDX23, ALG14, RARS1, PSMD12, EMC1,
NDUFS5, PSMD1, COPS8, SEC61G, ARF4, CDT1, TAF2, TPX2, KAT8, TSEN54, GNL3, ATR, UBE2L3, SGO1, CDK11A, SNF8, PRPF4, PMPCA, DDX24, PPP1R7, PTCD3, INTS5, EIF3D, PNKP, UBE2M,
THG1L, MRPL10, PFDN1, PLRG1, TUBGCP3, GTF2E2, NOL8, PDAP1, POLR1E, CHMP3, VIRMA, ACTR1A, TIMM9, MED18, TRMT5, VPS41, CACTIN, SMG6, YKT6, SCD, ACTR2, LTO1, MED1, STX5, SMC6,
DMAP1, ICE2, KCMF1, TXNL4B, PI4KA, ELAC2, CTDP1, SCFD1, TAF5, QRSL1, TRAPPC4, SPCS3, SRRM1, RPL36, MRPS21, CFAP20, CDC73, GPI, ZNF207, ADAT2, PPIL4, INTS1, PTPA, MRPL39, RPL23A,
PPA2, TIMM44, RARS2, PRPF40A, PMF1, RPS15, SF3A3, JAZF1, MCM3, CCNK, DDX18, FXN, EARS2, ATP1A1, XRCC5, CENATAC, YEATS2, DCPS, POLD2, TCOF1, BANF1, RPN1, WDR73, EBNA1BP2, UPF1,
LARS1, SDAD1, MRPS11, NRBP1, POTEG, TRAPPC8, RPE, MRPS23, RPTOR, PSMC1, RPS7, MEPCE, SMARCB1, TRPM7, GJC1, MAT2A, PWP1, TERF2, EIF3F, VMP1, EMC7, TARS2, LETM1, SYF2, VRK1,
RPL34, CUL1, EGLN1, UBA52, SNRNP27, NUBP2, VPS18, DDX51, GMPS, TUBGCP4, HMGCR, MIS12, SLC7A6OS, EIF6, MVD, TAF7, NAA35, RPS23, HSCB, HJURP, PTPMT1, ATP6V1E1, NOL11, CCT6A, PSMG3,
SNAPC4, MRPL4, DNAJC11, BCLAF1, PPP1R10, TSEN2, KIF20A, TSPYL5, FARSA, POLR2F, TIPIN, UBE2C, DICER1, RBM8A, MBTPS1, PPIE, MFAP1, EIF4A1, FIP1L1, POLA2, ST20-MTHFS, PSTK, TOMM20, NAF1, TOP1,
FLII, TPT1, DOHH, TPRKB, AARS2, EIF4B, POLR3D, FARS2, WDR48, SNUPN, RMI1, SRF, VPS33A, CYC1, LSG1, PCYT1A, RBMXL1, PHF12, POLR2H, LSM4, KNL1, CLTC, GPS1, UTP23, ATP6V1D,
NRF1, COPS2, MRPS14, RBM28, CMPK1, MED26, ILF2, RAD51C, HARS2, NUP98, DNAAF10, NDUFS1, MRPS6, NHP2, SMARCA5, COPG1, RPLP1, KRABD5, YEATS4, MIOS, NCAPH, DDX11, BRAF, KDM8, CCAR1,
NOP14, HSPE1-MOB4, LTV1, ATP5ME, BANP, PPP1R8, MYBBP1A, RNASEH2C, RPAP2, RRP7A, MAML2, MTPAP, VMA22, LSM11, SRP9, BRF1, DCTN4, RPS27, GFM1, INTS8, UQCRH, TPR, ESF1, NUCLEOLIN, LAMTOR4,
PNPT1, RPL36AL, LARS2, GJA3, EIF2B4, STX18, NPAT, FTSJ3, EIF5A, HYPK, SNIP1, METAP2, OXSM, SLC25A26, PABPN1, MRPS27, RBM48, LRPPRC, MRPL20, RTTN, WDR33, AASDHPPT, TBCC, H3C15, RRAGC,
ATP6V1C1, GTF2H3, HAUS6, PPP1R2, SPDL1, RIOK2, TAF1B, CENPA, BDP1, TUBGCP5, TLN1, ACTB, DNM1L, MRPS24, CENPH, EIF4G1, PPP1CC, POLR3C, DDOST, GTF3C4, OGDH, ACTR8, H2BC11, CYB5B, MED21,
RPL26, RPF1, NOP53, VARS2, PPARGC1B, DDX6, RPL37A, MRPS12, ZNF559, AGAP6, NCAPD2, LSM5, GBF1, RNASEH2A, METTL3, BRAT1, MRPL45, IPO13, TEDC1, ANAPC13, NR2C2AP, DCTN3, RPS2, GOSR2, DNAJA3,
TTF2, GTF2H1, MRPL55, MSTO1, VMA12, PAF1, BOP1, SLC39A7, PRDM10, SMN2, UTP18, MRGBP, RBM17, ORC4, RPL6, POP4, MRPL49, MRPL38, MED28, YJU2B, HAUS3, UTP6, COX7C, EEFSEC, EXOSC7,
UQCRC2, DBF4, CHCHD1, CIAPIN1, NUP214, KATNB1, MAU2, UBA5, ATP6V1H, NDUFB3, CCDC86, PSMG2, YAP1, MRPL32, RPP38, THOC5, USP1, CSTF3, IFITM3, CRLS1, GPX4, ESS2, AHCY, WDR4, MRPL27,
KANSL3, NELFA, MRPL53, SENP6, UQCRFS1, AQP7, CTNNBL1, RBBP8, DNM2, SSB, PRKRIP1, E2F3, NUP107, MRPL34, TSG101, TSEN34, MRPL16, ATP5F1B, PRORP, LENG8, PREB, TWNK, MRPL23, POLRMT, PSMD8,
COG3, NDUFB10, PMVK, VPS13D, GLRX5, NFYC, MED22, POLR3E, TFIP11, KIN, INTS7, POT1, XPO5, VEZT, SNRNP40, SFSWAP, DDX20, CCNH, FBXO5, COA7, MYH9, CAND1, SLC35B1, MED20, NUP54,
CCDC174, GTF2H2C, TRAIP, EXOSC3, PHAX, MAP2K1, NDUFA6, SKA1, MRPL12, ANAPC5, GTF3C2, STIL, NFYB, AP2S1, AP2M1, TRAPPC5, ANAPC10, CHMP5, SUGP1, USP37, SLC7A1, GFER, IFITM2, EPN3, DDX21,
TXNRD1, ATF4, VPS29, SREBF1, POP1, SKP1, CENPC, HSPA14, MTG2, DPH6, ATRIP, NELFCD, ATP5F1E, MCM3AP, RRP15, GOLGA6A, COX5B, NOC2L, SLC2A1, ARFRP1, C19orf25, TMED7, MRPS25, KAT5, RPN2,
CPSF6, SMC5, PSMG1, SF3B6, CHTF8, MRPS16, TAF1A, UBC, SKIC8, ZRANB2, RPAP3, EXOSC9, MRPS7, CDK2, GALP, PPIL2, EIF4G2, THOC3, SSBP1, SMNDC1, HAMP, C9orf78, UQCRC1, GABPA, NBEAL1,
TP53RK, KANSL1, MRPS22, FAM25G, IYD, MRPS35, RTRAF, GEMIN4, TUBG1, ORC3, RFC4, RCC1L, ISCA2, ATL2, REV3L, MED7, POLR1F, URB2, MFN2, TTC1, CMIP, CENPE, E4F1, NAA25, MRPL54,
DPH1, EIF1, ABCF1, DDX27, TMEM258, ARPC4, ADSL, MLST8, ANKRD20A2P, MRPS9, MRPS31, RPL7L1, BRCA1, COQ4, PPP1R11, MRPS26, DR1, CCDC59, DNLZ, NEK1, LAMTOR1, KIF2A, ZNF254, CHMP7, LRRC37A3,
NDUFS8, EXOSC1, MRPL46, CTU1, EIF5B, CWF19L2, DDX59, CHORDC1, NAA20, INTS6, POLG, ASPM, HIKESHI, RPL17-C18orf32, MRPL41, NOPCHAP1, MIPEP, RNF14, CDC40, DAP3, NDUFA8, MCMBP, UFSP2, UFL1, DYNLL1,
PTPN23, UBE2D3, NDUFAB1, HMGN2, YAE1, TEX10, SLC25A3, CDCA5, KLC2, CLSPN, ZFP90, UBE3D, NOLC1, OTOP1, HECTD1, NOL7, TAF10, NUP88, RGPD6, WDR83, MRM2, RIOK1, PPP1CB, CTR9, BNIP1,
MRPL18, ARGLU1, MRPL36, RNASEH2B, WNK1, YBX1, FAM86B1, PARS2, PPP1R15B, RCL1, UQCRB, ZNF236, COX17, NDUFA11, SYT1, ZSCAN20, MRPL13, NDC1, TAF1D, ZNG1B, DIMT1, SPCS2, HUS1, ORC1, VPS51,
SRP19, TAF8, MRPS5, ALG1L1P, MRPS18A, PSMB1, GEMIN7, OR5K2, FOSL1, TSLIG1, OR1J1, MRPL35, LIN54, BTF3, RTEL1, NKAPD1, PTK2, NPM1, DHFR, ATP5MF, SMG5, NUCB1, PRKAR1A, CLASRP, DSN1,
SETDB1, HEMK2, EMC4, CCP110, FMC1-LUC7L2, MRPL15, NSUN4, POLR1G, RPS21, DNAJC8, RPSA, SRPRA, CWC27, INTS2, EEF1B2, MRPL28, TBC1D3B, GRSF1, SGF29, XRN1, MZT1, SAMM50, FOXRED1, CENPT, PYM1,
ETFB, INTS14, TGS1, COX5A, BRCA2, NUDC, HAUS8, MRPL22, RHOA, EXOC3, YTHDC1, DIAPH3, MRPL14, KGD4, HOXD13, COQ2, LCMT1, NDUFAF3, DDX19B, CUL3, STRN, SDHD, NSMCE3, RAD1, TFB1M,
VPS35, MPHOSPH6, LSM10, BSG, GATB, RBM42, CFDP1, LAMTOR2, ZCCHC9, USP39, TRMT61A, TICAM2, TUBD1, EEF2KMT, CCT7, DDX1, COX6C, PPAN-P2RY11, AKIRIN2, NDUFC2, HNRNPU, BCS1L, PIK3R4, RPUSD4, RPL29,
PTCD1, SART1, TMED8, DOLK, GTF3C1, NARS2, USP8, TUBA1A, FGF10, CRKL, TIMM13, MRPS10, NSMCE2, CHGA, NDUFB7, EWSR1, ZNF492, PPRC1, RPS19BP1, PRPF3, CRIPTO, RANBP2, UTP25, ZBTB17, SRRT,
DHX16, MRPL40, BARD1, UBAP1, ATP5F1D, FAM32A, KIF14, TSFM, COXFA4, AATF, DPH2, CLMP, RTF1, ZNHIT6, CEP131, BUB1, GTF2H2, TUBA1B, CFAP410, GLMN, MRPL17, UTP11, MRPL2, C19orf53, SULT1E1,
GTF3C3, DLST, FASTKD5, HSPA8, TFB2M, FZR1, NDUFB4, RPRD1B, WSCD2, POLG2, SARNP, TNFAIP2, HLA-C, ZNF676, METTL17, RHEB, ISG20L2, ELP4, SDC1, SLC39A5, TEDC2, MED19, RNF8, RNF4, ANKRD49,
MBNL1, SIN3A, CFAP300, C1D, ZC3H18, SPDYE1, GTF2F2, SRSF6, MRPS2, CBX1, RAC1, AAMP, EAF1, SRCAP, EDC4, CACNB3, NDUFB6, TPP2, NDUFB8, OSTC, EMC2, PPIL1, CCNL1, TBCE, GTF2A1,
ZNF317, ZNF574, NDUFB9, GTF3C5, MRPL48, TFDP1, CYFIP1, ZNF442, MICOS10, LCE1C, ATP5F1A, PNN, ARID2, KANSL2, DDX52, ARPC3, ZNF407, EIF3J, MST1, MAPK1, MRPS34, HAUS4, SLC39A10, OR7D4, COX6B1,
INTS10, ITGB7, PLEKHG3, TRMT6, GATC, ACLY, TMED2, OR8D1, ADAT3, ZFP69B, CCNC, ALG8, GGTLC2, ARGFX, COA5, ELOC, EFR3A, CARS2, GOLGA8K, BUD13, ASB4, CWC25, TIMM29, TUBE1, SDHB,
RRAGA, RINT1, TRMT10C, RNF25, DDX19A, RNF20, NUP35, OR4N2, NOM1, ERCC3, TSLIG3B, WDR36, H2BC6, YPEL5, PET117, DPH5, ZNF335, HMGB1, TFAM, BRD8, PFDN5, PLA2G10, PCM1, BAP1, CNN2,
NDUFA2, COG2, ZWINT, KCNC3, DCTN1, DHX36, GABPB1, MRPS18B, CDIN1, KRTAP5-3, ZNF217, DENR, ERAL1, NBAS, DDX46, NDUFA10, DNTTIP2, RPL13A, ZNG1C, UBR5, CCDC9, KRT10, SURF6, ZNHIT1, INS,
RNPS1, PPME1, BET1, FNTA, PDE12, ISCA1, ACTR1B, CEP152, PPP6R3, PDPK1, CENPL, CPOX, SNRNP48, EXOC4, H2AC4, SLBP, GAR1, KRTAP5-7, TUBB8, SETD1A, DLG1, LENG1, COA6, UQCRQ, EXOC1,
OR7A17, MYO1H, SP2, ZNF382, NDUFAF7, MRPL44, NDUFS2, ANLN, SOD2, ACIN1, OPA1, PC, PUS3, KRTAP5-9, ZW10, DNAJC2, RBAK-RBAKDN, KLHL11, NCKAP1, WDR59, NDUFAF8, DDX5, GPX5, H2BC13, SEC16A,
UROD, CEP43, COQ7, C1QBP, ZNF622, H2BC4, BTF3L4, ACTR3, NDUFA9, H3-3A, CENPP, PABIR1, CXCL14, ADRM1, ATP5PB, RRP9, CYB5R4, TMEM184A, CPAP, PPY, ZMYND8, CTAGE9, PABPN1L, PRODH2, SH3RF2,
NPIPA1, SLC16A5, TSC22D2, RPIA, SKP2, ING3, RPL30, RPL41, GOLGA8N, NUMA1, GYS1, PDS5A, NDUFS7, MED10, CEP85, SEC63, PSD4, DSCR4, SDHC, MRPS18C, RAD50, H2AX, MSL1, YY1, ABCG1,
GPHRA, TGFB1I1, CFAP97, CADM4, NELFE, MKNK1, STK11, REXO2, SLC25A19, TKT, SUMO2, BPTF, RPS10, CIT, WDR46, PSME1, PPP2R3C, TERF1, NUP155, WDR25, DARS2, MRPL37, NUDCD3, TEN1, BRIP1,
GTPBP10, PTBP1, KRTAP4-2, FBXO42, OR2T4, TIMM23, MLX, NDUFAF6, CFD, PPHLN1, IHO1, ODR4, KIFC1, USP7, 729574, ZNF728, FKBP3, MYBL2, STXBP1, PPM1E, COX10, LIN9, SLC7A8, LIN52, GOLGA8R,
JUN, IFT70A, BCAR1, CD2BP2, GJD4, OR2T3, RRP36, UBXN4, ATP5F1C, NOA1, BCAS2, CEP135, THOC1, SMUG1, CHD1, SRRM2, DHX9, ZFC3H1, RAD52, MTRNR2L1, NASP, CFL1, SLC16A1, SSBP3, LSM12,
PPAT, ARRB1, SEC61B, PNISR, POMP, SET, PCNT, DHCR7, TOR2A, CEP192, COX15, MAX, GADD45GIP1, MED29, DCLRE1B, POU5F1B, NDUFB5, WARS2, DERL2, COX19, SRPRB, DPY19L2, EGLN2, ARPC2, LSP1,
TUBB1, CHMP1A, KIF20B, CTC1, IDI2, DHX30, COQ5, TUBGCP6, ARID3A, POGZ, H2AC12, ELAVL1, RBX1, UBA6, DMRTA2, LINC03124, TRA2B, OR1D2, PPP1CA, NGDN, ABHD11, PRRC2A, TMEM41B, OR1E2, RIF1,
ARHGAP29, RSRC2, ZC3HC1, ZNG1E, RNF40, PFDN4, H2BC14, TMX2, MRPL42, CEACAM5, SNAI2, DND1, PALB2, LURAP1L, MRPL30, ICE1, CEP97, SDHAF2, PISD, FSAF1, MRPL9, UNC45A, NDUFB2, MRPL47, POC1B,
GPATCH1, SPDYE2, CPNE7, PDCD6, LIAS, CHLSN, NOTCH2NLA, OR51E1, NSRP1, LYRM2, HGS, SCAF1, SPAG5, CCDC6, PSMD9, CDC26, NDUFAF1, INO80, TADA3, SDHA, MED24, ZNF468, INPP5K, CCDC137, NRDC,
CCDC159, SUGT1, TBP, NUBPL, DRAP1, PYURF, GSDMA, SINHCAF, LARP4, LRRC37B, FOXM1, OR6F1, MRPS28, FOXL2, NIPBL, OR2T5, NDUFC1, OLFML3, NPHS1, NUP50, ACACA, AAAS, NPEPPS, OR8A1, GOLGA6L6,
H3C13, TMEM41A, SRRM4, ELOF1, EDAR, KRTAP5-1, SCYL1, UQCR10, UBE2H, IGSF3, ALYREF, CBLN1, NBPF11, MRPL3, GLE1, COASY, TAF3, FITM2, DEF8, ST20, RCOR1, TAF12, DLD, DEK, SMARCA4,
MAGOH, E2F6, H2AC13, HIF1AN, PARN, RPL35A, DHODH, EMC6, COA3, TRUB2, MTRNR2L8, PSMF1, VPS39, NBPF3, OR1J4, MKRN1, MRPL1, IBA57, TENT4B, UBE2G2, ZC3H13, PTTG1, MOG, SRSF10, TIMCC,
MRPS17, BAZ1B, AMD1, MAEA, STT3B, CDS2, DNMT1, POC1A, RELA, OSBP, GET3, CALM2, CYP2A13, NDUFS3, NSL1, GLTPD2, BHMT2, C17orf58, RAB18, POLE3, WBP1L, CENPS, INTS12, C8orf44, SMG7,
IPPK, MCRS1, ZNF253, SMAGP, AURKAIP1, RARRES2, SMARCE1, UNC50, MRPL19, SCO1, STON1-GTF2A1L, CNOT9, FAM133B, RGPD4, C3orf38, NDUFV1, MDC1, SAP130, LIMS1, REV1, GLRX3, KRTAP5-6, CRYAB, ATXN10, TRIP12,
PINX1, SDHAF1, DROSHA, RNF168, OR7A10, EXOC5, ATMIN, ZC3H10, WDR26, DDTL, MRPL51, PA2G4, GFM2, PPIH, COX14, CEACAM6, MGAT1, SLC38A2, POLQ, ACOT12, SETD2, GOPC, JMJD6, TAF13, NDUFA3,
CMKLR1, TM7SF2, PNO1, THAP11, NUP58, ERCC4, KLF10, NDUFA5, TRIT1, CEP120, AKIRIN1, XRCC1, WTAP, MIMS1, EIF3L, CSNK1A1, GAK, TIMMDC1, KIFC2, TUFM, MRPL24, H2AZ1, GCN1, MRPL50, TMSB10

Screen: Cell-essential genes in ES-2
To identify gene hits at an FDR < 0.05, ORCS estimated FDRs for the CERES Avana dataset using customized gold-standard positive and negative sets of genes. The custom positive set included genes essential in at least 90% of cell lines in both the CERES Avana dataset (PMID:29083409) and the 10 lines included in Bertomeu et al. (PMID:29038160). The custom negative set included genes essential in zero cell lines from one of the two datasets and in <=10% of the other dataset.
Cells: ES-2 (Ovarian Cancer Cell Line)
Setup: Timecourse, 21 Days
Phenotype: cell proliferation
